Organism: Homo sapiens
Source: Enrichr library RNAseq Automatic GEO Signatures Human
Set type: genes differentially expressed between conditions of a GEO RNA-seq study

Up-regulated or higher (250):
ORC1, STRA13, KIF11, MMS22L, NEIL3, CDC6, SNRNP25, OSBPL3, FMNL3, SIGMAR1, MT1E, POLA1, GGCT, TYRO3, MYL9, ZWINT, RIBC2, TFDP1, MCM8, HUNK, AC011043.1, SYNJ2, ERI1, WDHD1, FAM111A,
RFC2, FANCA, PLCG1, OLFM1, OSBPL10, CDCA5, NCAPG2, TUBA5P, HAUS7, RAD51, ATAD2, CCT8, NASP, DCTPP1, IPO5, DDX11, SUPT16H, UBAP2, PRSS23, ELF4, TUB, PIGU, CLSPN, SLC16A2, BRCA2,
DDAH1, HAS3, CPA4, EXOSC2, FKBP5, TARDBP, TRIP13, DSCC1, TYMS, MATN2, SLC29A1, KRT5, HLTF, TMPO, ADGRF4, TXNIP, NCAPG, BRI3BP, FANCI, POLE, FIGNL1, TUBA4A, NCS1, RAD54L, CDK1,
TCOF1, FRMD6, NDC1, NEMP1, DSN1, CDC25A, ZNF367, RFC4, DNMT1, BAG1, PRAME, CACYBP, RRM1, EZH2, PRPS1, NME1, PBX3, RBL1, DCLRE1B, RFC3, BARD1, TOPBP1, TUBG1, UHRF1, TCP1,
RPA2, ANLN, SLC16A14, LMNB1, PIGW, RRM2, DIAPH1, MCM5, E2F7, SERPINE2, SFXN1, ASF1B, SLC16A1, PTGFRN, CHAF1B, PASK, GINS2, MCM7, MYBL2, CENPN, KLF10, UBE2G2, SLBP, MYO19, CLN6,
ACTG2, TUBB4B, TCF19, PTGES, DONSON, MYO1B, FIRRM, NCAPD3, FSCN1, XPO1, HSP90AA1, ITGB1, CDCA7, DDX39A, CENPU, SYTL2, CTPS1, ACOT7, PAICS, CEP78, USP1, CHST10, KLHL23, FANCG, EMC3-AS1,
WDR76, MASTL, SPC24, TEX15, CROT, EXO1, WDR4, DPY19L1, BRIP1, ZWILCH, FOCAD, CD44, MRPS25, GINS4, GINS3, MT2A, MICB, NETO2, PLSCR1, PPAT, CHEK1, CENPO, SMC1A, CDC45, CHAF1A,
RAD18, TUBA1B, NIN, CCNE2, CAPN2, SACS, TOMM5, VKORC1, UBE2T, GJB2, WDR5, STRIP2, TUBB, E2F2, OLFML3, CSE1L, SRRT, FUT8, PCNA, CLTB, MCM6, MCM3, CCHCR1, POLA2, ETV6,
MELK, MTHFD1, PCLAF, RFC5, PLP2, GMNN, HAUS2, CCNE1, MSH2, FEN1, DTL, PSMG1, GLO1, NUP188, CBR3, FANCD2, FAM111B, MSH6, PSMC3IP, HAUS6, MCM10, MCM2, DEGS1, POLD3, TIPIN,
POLQ, SHCBP1, YWHAH, USP37, FN3KRP, DNAJA1, CRYBG1, HSPH1, DPF1, MCM4, CDK2, SYNM, GINS1, E2F8, KNTC1, DHX15, XRCC2, CHRNA5, CDC7, ORC6, UNG, ABAT, HAT1, SLC20A1, RFWD3

Down-regulated or lower (250):
AARS1, ABCC3, ABHD4, ACBD3, ACSF2, ADGRG1, ADM2, AHCYL1, AKR1C3, AKTIP, ALDH1L1, ALDH1L2, ALG12, ANXA6, ARHGEF2, ASNS, ASNSP1, ATF3, ATF4, ATG13, ATP2A2, ATP8B2, BCAS1, BCL6, BET1L,
BMAL1, C3, C6orf132, CALCOCO1, CALR, CARS1, CBLB, CBS, CCDC149, CCDC92, CCNG2, CCNP, CD22, CEBPG, CHAC1, CLIP4, CLPTM1L, CNN2, CREB3L2, CREG1, CRELD1, CRELD2, CUL7, CUL9, CYP4F8,
DAPK2, DCAKD, DDIT3, DDIT4, DHRS3, DLG4, DNAJB11, DNAJB2, DNAJB5, DNAJB9, DNAJC3, DNAL4, DNASE2, DXO, EDEM1, EDEM2, EFNA1, EIF2AK3, EIF4EBP1, ELF3, EML2, ERN1, ERO1B, ERP44, ESPN,
FAM114A1, FAM219B, FBXW8, FECH, FGD3, FGF21, FICD, FOSB, FTH1, GABBR2, GADD45B, GARS1, GASK1A, GDF15, GFPT1, GMPPA, GPT2, GRB10, GTPBP2, HDAC5, HERPUD1, HMOX1, HSD17B14, HSD17B4, HSP90B1,
HSPA5, HYOU1, ILDR1, INPP5J, INSYN1, IQCN, ISOC2, ITPKC, JAG1, JMY, KDM4A, KLC4, KLF8, KLHDC7B, KLHL24, LBH, LCN12, LDHD, LRRC41, LRRC75B, MAG, MANF, MARS1, ME1, MIA2,
MKNK2, MSTO1, MTHFR, MTMR4, MYDGF, MYH14, NAV1, NEURL3, NFATC4, NFE2L1, NIBAN1, NOP53, NUPR1, P2RX4, PCDH1, PCK2, PDIA3, PDIA4, PDIA6, PELI2, PGM1, PHGDH, PHKG1, PHYKPL, PLB1,
PLIN4, PLIN5, PNRC1, PPFIBP2, PPIP5K1, PPP1R15A, PRKCZ, PRSS16, PSAT1, PSMB10, PSPH, PTK2B, PYCR1, RAB26, RAB5B, RAP1GAP, RARRES1, RASSF2, RCAN1, RFX5, RNASE4, RNF144B, RUSF1, SARS1, SDF2L1,
SEC24D, SEC61A1, SEL1L, SEL1L3, SELENOK, SERINC2, SERP1, SESN2, SHC1, SHMT2, SIL1, SIRT2, SLC16A13, SLC1A5, SLC2A10, SLC33A1, SLC35B1, SLC35E2B, SLC35H1, SLC39A14, SLC3A2, SLC6A2, SLC6A9, SLC7A1, SLC7A5,
SLFN5, SMARCD3, SOS1, SPSB1, SQSTM1, STARD4, STC2, STEAP3, STK40, STOX2, STRA6, STS, SYNE3, SYTL1, SYVN1, TBL1X, TCP11L2, TGIF1, THBS3, THNSL2, TLCD2, TMC4, TMEM125, TMEM139, TMEM150A,
TMEM214, TMEM39A, TMEM50B, TNNT1, TNXB, TOM1, TP53INP2, TRAPPC6A, TRIB3, TRPV6, TSC22D3, TUBE1, UBFD1, VEGFA, VTCN1, WARS1, WDR91, WIPI1, XBP1, XPOT, YARS1, YIPF2, YPEL5, ZNF165, ZNF76

Gene set: Survey Rearrangements Bcl2L14-Etv6 Fusions GSE120919 2
Study: GSE120919
